Gene set: TDG
Species: Homo sapiens
Database: Harmonizome dataset CM4AI KOLF21J CRISPRi Gene Perturbation Atlas
Description: thymine-DNA glycosylase. The protein encoded by this gene belongs to the TDG/mug DNA glycosylase family. Thymine-DNA glycosylase (TDG) removes thymine moieties from G/T mismatches by hydrolyzing the carbon-nitrogen bond between the sugar-phosphate backbone of DNA and the mispaired thymine. With lower activity, this enzyme also removes thymine from C/T and T/T mispairings. TDG can also remove uracil and 5-bromouracil from mispairings with guanine. This enzyme plays a central role in cellular defense against genetic mutation caused by the spontaneous deamination of 5-methylcytosine and cytosine. This gene may have a pseudogene in the p arm of chromosome 12. [provided by RefSeq, Jul 2008] (NCBI Entrez Gene Database, 6996)
Set type: gene perturbation
Association: gene-gene perturbation associations by differential expression of gene A following perturbation of gene B
Measurement: gene expression by RNA-seq

Increased expression (258):
ART1, ARSF, BTNL8, TTLL9, SLC28A2, C11orf96, PGLYRP2, SPEF1, C3orf22, PTPN22, ABCG5, PCDHGC3, SFTPD, DGCR6, PLEK2, AMBP, CTSS, TIMD4, ZNF98, TSSK6, ATG4A, OR4D9, EDN3, ZNF436, HEATR9,
PDCD1, KASH5, CAMK1G, POU4F1, SYCE3, SPATS1, SOST, FAM90A1, CLEC12A, ASB12, OR2AG1, SLC25A45, DNASE1L2, HORMAD1, MITF, TRIM10, BSND, HSD3B7, RPE65, GPR22, SOWAHB, CRYGN, OXT, FAM216B, LGALS4,
GALR2, CHRNB3, TMEM132C, RTL9, OCSTAMP, SPINT3, LIM2, RFPL2, ASMT, CXCL1, USP50, HCST, UBA7, FAM9B, PLVAP, LOC107986837, DNAAF1, STMN4, FMO1, TMPRSS6, PROX2, MYPN, MAGIX, GATA2, GATA5,
LAT, HAO2, SPATA31H1, CIMIP7, NOTCH2NLB, DEFB109B, LHFPL7, PEAK3, GARIN6, CFAP157, RNF227, HNF1B, MOV10L1, CFAP52, CFAP99, PCDHB10, NKX2-2, MSX1, PCDHA8, SECTM1, RBM34, IL12RB1, HHEX, NXPE1, TNFRSF19,
PGLYRP1, S100B, LSP1, CFAP45, MIP, OR2AT4, CD79A, AGT, CYP2F1, MS4A6E, VAX2, PCDHA13, EGR2, ZFP92, FOSB, SST, CWH43, HLA-DOB, PRSS50, PRR35, WDFY4, CARNS1, CHRM4, PDCD1LG2, B4GALNT1,
GPR62, KIF16B, POU2AF1, IL17REL, KCNK4, NIM1K, ERICH3, NOG, OTC, AQP7, S100Z, GLT1D1, NIPAL4, CLEC4C, ONECUT3, NPHS2, MAB21L1, CEACAM16, HIGD2B, CETP, KIF12, GPR146, LOXL4, PSTPIP1, FAM151A,
LGALS9B, EOMES, SMPD1, GALP, BHLHA15, OR5A2, SMCO1, GOLGA8T, KRTAP2-3, MYOZ2, RNASE7, PIK3R6, SLC51B, HSD11B1, GNMT, OR10G4, QRFP, TEX35, HEPN1, GSC2, KCNJ10, PAX5, PADI1, MYADML2, XCR1,
OR10G3, CHRNA10, UHMK1, GAGE10, ODAD1, C1QTNF3, NUP58, DCAF10, FHAD1, BANK1, THSD7B, B3GALT5, TMED8, EEF1AKMT1, ARHGEF26, TUBGCP4, SNX25, IGDCC3, ZBTB7A, NDUFS1, SIAE, RUNX3, INHBA, OR2A7, KRT86,
RUVBL1, SLC35F4, ART3, FAM24B, LOC122539214, TP53INP2, SSUH2, SESN2, KTN1, WDR41, CCDC38, CAMK1D, TMEFF2, B3GAT2, SPHK1, WDR76, GPR35, VWA3A, CD99, MTX3, MAPK8, SGCE, BCL2L1, LRPAP1, HS3ST2,
FAM169A, LBR, OGA, TXNIP, AKTIP, ADGRG2, SAV1, ZNF324, TTYH1, PTPRK, APBA3, ZCCHC3, IMP4, OTUD5, QRICH2, MCM9, SEC22C, SLIT2, CNBD2, NOXA1, SUFU, FBXO45, NAA30, STAU1, GOLT1B,
HIBADH, TIPE1, CAVIN1, SCART1, FBXL6, ADGRL2, CHAC2, MINDY4

Decreased expression (110):
LYST, SUCLG1, HLA-DRA, SLC28A3, PLIN4, ALOX15B, TNFRSF13B, ECE2, PDCL2, SLC35D3, LTBP2, LGALS7B, NOS2, TMEM86B, CYP26A1, PTGFR, SULT6B1, SLC9C2, LRG1, MST1R, CYP3A43, DEGS2, ARHGEF25, CACNA2D4, NAT2,
ATP5MGL, PLAAT4, PCDH19, PROZ, KCNF1, CCDC78, SF3A1, ZPBP, ADGRG1, PLET1, CFAP73, ALG10, IL18BP, FLRT1, SUMO4, SLX9, FN3KRP, TKFC, TTLL12, RENBP, GOT1, MAP10, NDUFA8, RNPC3, GUCY1B1,
RMDN3, TSPAN31, SHROOM1, MAN2A2, DPP3, IL32, ZNF614, TDG, KXD1, TNFAIP2, EPSTI1, OGFOD1, RRP12, MTMR2, LAPTM4B, RAD54L2, ZNF501, PGP, STON2, PABPC4, PRDX2, MRPL15, GPX4, CSNK1G2, ABI3BP,
MAFF, TIE1, UGT3A2, ADGRF3, GRIN3A, SYNGR1, TP53I13, AGAP4, SELENON, ADAM9, CDH15, HTRA3, FES, PLEKHN1, ERICH5, LRRC20, VSTM2L, LBHD1, TMEM221, RUMY4, EMX1, EXOSC3, TUT1, PPME1, CEP57,
CDC25A, SINHCAF, GTF3C5, RPAIN, CHPF2, RAB4A, ADAMTS17, SERPINF2, TRDN, CECR2
